Organism: Homo sapiens
Source: Enrichr library LINCS L1000 Chem Pert
Set type: genes differentially expressed after treatment with a drug or compound
Resource: https://clue.io/

Up-regulated or higher (19):
SEC22B FTSJ1 RNMT IL16 CD40 CALU EPAS1 ALDH18A1 EFCAB11 ATP6V0A2 NOX4 CSN1S1 ANKRD36BP2 TRAPPC14 PTK2B AMOT CUL9 AMACR MAP2K7

Down-regulated or lower (48):
- PPP2R5D (protein phosphatase 2 regulatory subunit B'delta)
- CLEC11A (C-type lectin domain containing 11A)
- DDX18 (DEAD-box helicase 18)
- DTNA (dystrobrevin alpha)
- RPS6KB1 (ribosomal protein S6 kinase B1)
- CCDC40 (coiled-coil domain 40 molecular ruler complex subunit)
- HESX1 (HESX homeobox 1)
- AP1S1 (adaptor related protein complex 1 subunit sigma 1)
- EHMT1 (euchromatic histone lysine methyltransferase 1)
- FAM124B (family with sequence similarity 124 member B)
- BLOC1S1 (biogenesis of lysosomal organelles complex 1 subunit 1)
- GJD2 (gap junction protein delta 2)
- KCTD14 (potassium channel tetramerization domain containing 14)
- DENR (density regulated re-initiation and release factor)
- ASB4 (ankyrin repeat and SOCS box containing 4)
- BNC2 (basonuclin zinc finger protein 2)
- HEXIM1 (HEXIM P-TEFb complex subunit 1)
- ELK4 (ETS transcription factor ELK4)
- PPIL2 (peptidylprolyl isomerase like 2)
- TLE6 (TLE family member 6, subcortical maternal complex member)
- CPNE6 (copine 6)
- GCG (glucagon)
- ADGRG1 (adhesion G protein-coupled receptor G1)
- NEUROG3 (neurogenin 3)
- BEX4 (brain expressed X-linked 4)
- ATXN10 (ataxin 10)
- PLEKHH3 (pleckstrin homology, MyTH4 and FERM domain containing H3)
- TFPI (tissue factor pathway inhibitor)
- SRCAP (Snf2 related CREBBP activator protein)
- ARID4B (AT-rich interaction domain 4B)
- KCNJ12 (potassium inwardly rectifying channel subfamily J member 12)
- PIN1P1 (peptidylprolyl cis/trans isomerase, NIMA-interacting 1 pseudogene 1)
- PGAM1 (phosphoglycerate mutase 1)
- ZNF492 (zinc finger protein 492)
- HUS1 (HUS1 checkpoint clamp component)
- CDV3 (CDV3 homolog)
- WASHC3 (WASH complex subunit 3)
- DSP (desmoplakin)
- CCNG2 (cyclin G2)
- CGREF1 (cell growth regulator with EF-hand domain 1)
- CHAC1 (ChaC glutathione specific gamma-glutamylcyclotransferase 1)
- CCL5 (C-C motif chemokine ligand 5)
- SYNRG (synergin gamma)
- TBC1D1 (TBC1 domain family member 1)
- ARPC5 (actin related protein 2/3 complex subunit 5)
- DNAI2 (dynein axonemal intermediate chain 2)
- FRMPD4 (FERM and PDZ domain containing 4)
- HAVCR1 (hepatitis A virus cellular receptor 1)

Gene list: CPC007 A375 24H-BRD-K91818252-10.0
